Organism: Rattus norvegicus
Source: Enrichr library DrugMatrix
Set type: genes differentially expressed in rat or human cells and tissues after a compound
Resource: https://ntp.niehs.nih.gov/drugmatrix/

Up-regulated or higher (285):
Polr2g, Nup107, Cox5a, Jak3, Kdelr2, Ube2j2, Atp5mc3, Ece1, Luc7l2, Rnasel, Uqcrh, Hspe1, Sptbn1, Npy, Arhgef3, Spcs3, Cdh1, Ggh, Pdia3, Fth1, Prr13, Rbm10, H2ax, Ttyh3, Irf7,
Ifngr1, Ap2m1, Pacc1, Sf3b2, Syvn1, Sdcbp, Mtarc2, Nup210, Churc1, Rbm17, Tln1, Uqcrc2, Oas1k, Rsl1d1, Dennd4b, Kmt5c, Tmem134, Atp6ap2, Adam15, St3gal6, Zup1, Tmed2, Cdv3l1, Cr1l, Emc10,
Arhgdib, Fcnb, Uba2, Cln6, Ndufa5, Usp14, Cic, Rpsa, Zfp36l2, LOC120101643, Strip1, Tbce, Haus4, Irak1, Txn1, Psme2, Nfe2, Dnajc9, Xpo7, Arrb2, Sh3bgrl3, Tomm22, Vdac2, Tnfsf13, Zc3h15-ps3,
Stard7, Fam120a, Snx5, C1qbp, Selenof, Cd2bp2, Tcp1, Ostf1, Selenoh, Hmgb1, Slc30a9, Fundc1, Tmem50a, Itpa, Serbp1, Gpsm3, Myh9, Bpgm, Rassf5, Dhx38, Rnpep, Tyrobp, Cdkn2c, Akap17a, Eri1,
Msl1, Rfc1, Chchd3, Cdc50a, Tmod3, Dnpep, Etnk1, Prmt2ip, Unc93b1, Sod1, Rsrc2, Dync1i2, Sub1, Zfand6, Arhgap45, Uhrf2, Rpl32, Ptcd3, Ndufb7, Commd8, Tmed7, Akt1, Cwc27, Ncbp1, Osbpl9,
Skap2, Lsm5, Cdk11bl1, Tagln2, Stmn1, Cggbp1, Urod, Flna, B3GNT1, Dstn, Mphosph8, Saal1, Stk10, Ddx54, Cfl1, Ptpn6, Hip1r, Fam98c, Hnrnpm, Tmed9, Ap1s2, Glul, Gripap1, Vdac3, Mfn2,
Stk38, Ncoa1, Ceacam1, Arl2bp, Vim, Rbm39, Tuba1b, Npm1, Asb6, Bzw2, Ldha, Nme2, Atp5f1a, Pnp, Macroh2a1, Srgn, Fancd2, Pik3cd, Hnrnpk, Smap2, Ubl3, Txnip, Rack1, Hp1bp3, Atp6v1a,
Clk4, Anxa1, Hmgb2, Ncapd2, Rpl23, Casp2, Ehd1, Lcp2, Prps1, Rnps1, Slc40a1, Ranbp9, Tgoln2, Park7, Snrpel1, Nufip1, Zfp868, Gpbp1, Stt3b, Wdr1, Topbp1, Rps8, Rps6, Mta2, Dnmt1,
Yju2b, Tmem256, Derl1, Lyl1, Ttc13, Angel2, Tardbp, Rsad2, Pgk1, Lypla2, Lig4, Ttn, Pgam1, Rps20, Diaph1, Ptpn11, Ltap1, Rps19, Ybx3, Ankrd13c, Msl2, Pcbp1, Gmfg, Cops4, Lcp1,
Fbxo9, Atg12, Gbe1, Ndufa3, Trappc13, Gusb, Phb2, Mgmt, Ankrd10, Slc35b2, Psmd2, Gstp1, Wbp1l, Rps3a, Vps72, Notch2, Ccl6, Pum3, Cnot10, Nsun2, Hmgn1, Prg2, Pdlim1, Samd9, Pon2,
Slc35c1, Hmgn3, Rbm8a, Ldhal1, Atg16l1, Son, Psmc1, Smarcc1, Rpl10, Spop, Rab24, Mrpl28, Sptlc1, HIAT1, Wdr13, Lsm14a, Thada, Xpo1, Calm2, Mrfap1, Mif, Eif3h, Psma5, Cebpd, Cib1,
Asb8, Baz1b, Pmpca, Fbxw5, Fam193b, Hbs1l, Cbfb, Nomo1, Rpia, Cdipt

Down-regulated or lower (315):
Map2k5 Adra2b Mov10 Araf Grn Srsf5 Rpl12 Cish Trir Idh3g Fam89b Eef1e1 Tmpo Tnf Hrk Rmnd5a Smox Cyb5a Eif3g Hmox1 Pip5k1c Musk Atp1b3 Usp2 P2rx2
Iqgap3 Acta2 Pabir1 Lbr Lyz2 Snx3 Tnfsf12 Stmp1 Dhrs1 Gatad2b Nrbp1 Adra1b Ppm1f Nipsnap1 Cd36 Polr2i Vom2r40 Cxhxorf38 Hk1 Psmd3 Dhrs11 Adora1 Lage3 Adra1d Emc6
Tmem86a Prdx2 Ddx1 Sars1 Rgr Capn9 Prf1 Hal Setd1a Atp6v1c1 Isca2 Padi3 Vps29 Lamp1 Foxm1 Or7a38e Neu2 Ypel3 Rhoc Lsp1 Mag Clcn1 Slc25a21 Cdr2 Trak2
Chst10 Akap4 Dohh Deaf1 Vipr1 Psmb10 Mob2 Rps15 Pfkl Rrp7a Eef1b2 Ubqln1 Phospho1 ARD1 Atp5f1d Gypc Tspan8 Ncoa3 Inpp5f Tubb4b Nxt1 Nptxr Dapk1 Id3 Acyp1
Farsb Apoa1 Plat Prpsap2 Spon2 Kifc1 Limd2 Adora3 Ghdc Tp53 Hcfc1r1 Lamtor1 Pcmtd2 Ywhag Akr1a1 Vps51 Dazap1 Popdc2 Gldc Capn15 Cpeb4 Rexo2 Hprt1 Bloc1s2 Grm7
Pycard Ppp4r3a Ubqln4 Gss Ptpn7 Hspa8 P2rx7 Wbp2 Jun Hemgn Hipk1 Psmd4 Asic3 Rpl39 Tubb5 Exoc3l4 Mbd3 Asns Rnf10 Arl4a Prph Efnb3 Urah Selenop Hp
Ifit1 Dusp2 Bsdc1 Isca1 Kcna2 Adam10 Pth2r Rps11 Sdhb Prc1 Katnbl1 Abhd14b Src Cd320 Pklr Thpol1 Gadd45a S100a9 Cyb561a3 Chrna1 Ppp1cc Atosb Tfdp1 Slc14a1 Usp7
Btf3 Slc6a18 Polr2c Pom121 Mgat1 Trim28 Tat Bcas2 Glod5 Slc7a7 Smad5 Cnot8 Serpini2 Rnf5 Baat Tprg1l Cmtm7 Rabl6 Alpk3 Coa5 Sft2d1 Col9a2 Emb Mcpt1 Rapsn
Rpl10a Vcam1 Zranb3 Ypel4 Pcsk7 Nlgn2 Cdc25b Ccr5 Kel Plac8 Creg1 Slpi Bsg Cndp1 Tmem14c Mpst Mpp1 Sert1 Ucp2 Grik5 Mgat3 Ubl4a Srd5a3 Tfrc Pcna
Dusp14 Abtb2 Cyp1a1 S100b Ccng1 Rai14 Pld2 Lrba Sparc Odc1 Foxa3 Banf1 Hpn Psmc4 Rps17 Serp1 Ibsp Ppp1ca Fcf1 Ezh1 Pcyt1a Dpf1 Serpina3m Crmp1 Psma1
Maf1 S100a4 Smco4 Pts Inhbe Eif4e2 Puf60 Gtpbp2 Ppp1r9b Alox5ap Isyna1 Khk Ccne1 Ifrd2 Anapc2 Alox15 Pecr Iah1 Alad Gda Mxd3 Igfbp5 Stx1b Mrps5 Arhgap8
Il2rb Srrm2 Orm1 Faap24 Otud3 Tmcc2 Brd2 Hmga2 Lcn2 Spc24 Mmgt2 Sar1b Prelid1 Cyp1b1 Tpsb2 Arf5 Ca2 Papss1 Anapc15 Cyp2c22 Kmt2b Cabp7 Gna15 Gsta2 Sfr1
Msrb1 Eif4a1 Scn4a RT1-Da Pgap6 Atp1a3 Slc4a1 Slk Pkd2 LOC366772 Bach1 Btg2 Gfra3 Taldo1 Ube2b

Gene list: Bleomycin A2-12 mg/kg in Saline-Rat-Bone marrow-5d
